Set: AB-09-EA37_0.1uM
Species: Homo sapiens
Database: Harmonizome dataset NIBR DRUG-seq U2OS MoA Box Gene Expression Profiles
Description: Dose=0.1uM (Novartis)
Set type: drug perturbation
Association: gene-drug perturbation associations by differential expression of gene following drug perturbation
Measurement: gene expression by RNA-seq

Increased expression (2):
- GNG5 (G protein subunit gamma 5)
- ALDH7A1 (aldehyde dehydrogenase 7 family member A1)

Decreased expression (4):
- AGPS (alkylglycerone phosphate synthase)
- MAP2K1 (mitogen-activated protein kinase kinase 1)
- URB1 (URB1 ribosome biogenesis factor)
- PPT1 (palmitoyl-protein thioesterase 1)
